Organism: Mus musculus
Source: Enrichr library HDSigDB Mouse 2021
Set type: gene signatures collected for Huntington's disease research
Resource: https://www.hdinhd.org/

Genes (44):
Dgkh, Fam187a, Phyhip, Foxp4, Pelp1, Nrsn2, Itgb6, Cox6b2, Mafa, Dagla, Eln, Prkcg, Slc29a3, Ropn1, Ky, Gchfr, Doc2b, Rps16, Ptprm, Extl1, Rapgefl1, Gabbr2, Gldc, Prrt2, Igfbp5,
Chst8, Alas2, Grid2ip, Fam107b, Lhx5, Rgs8, Hrh3, Sh2d4b, Opn3, Pcdhgc5, Scamp3, Ccdc87, Gpr50, Rhobtb2, Sorcs2, Krt1, Atp1b2, Bcar1, Aicda

Gene set: Down-regulated Genes In Cerebellum Of 3 Wk ATXN2Q127 Mice E-MTAB-6293
Study: E-MTAB-6293
